Organism: Homo sapiens
Source: Enrichr library LINCS L1000 Chem Pert
Set type: genes differentially expressed after treatment with a drug or compound
Resource: https://clue.io/

Up-regulated or higher (55):
- CD84 (CD84 molecule)
- GRK6 (G protein-coupled receptor kinase 6)
- HUS1 (HUS1 checkpoint clamp component)
- DYNC1LI2 (dynein cytoplasmic 1 light intermediate chain 2)
- BTF3P11 (basic transcription factor 3 pseudogene 11)
- EBP (EBP cholestenol delta-isomerase)
- SKIC2 (SKI2 subunit of superkiller complex)
- ERG (ETS transcription factor ERG)
- ARTN (artemin)
- ERG28 (ergosterol biosynthesis 28 homolog)
- DCAF11 (DDB1 and CUL4 associated factor 11)
- APOBEC3A (apolipoprotein B mRNA editing enzyme catalytic subunit 3A)
- CA3 (carbonic anhydrase 3)
- OXCT1 (3-oxoacid CoA-transferase 1)
- ADH5 (alcohol dehydrogenase 5 (class III), chi polypeptide)
- CREBBP (CREB binding lysine acetyltransferase)
- ERLIN1 (ER lipid raft associated 1)
- EIF3A (eukaryotic translation initiation factor 3 subunit A)
- SEC61B (SEC61 translocon subunit beta)
- PRR5 (proline rich 5)
- DDB2 (damage specific DNA binding protein 2)
- CASKIN2 (CASK interacting protein 2)
- ANKRD12 (ankyrin repeat domain 12)
- PTK2B (protein tyrosine kinase 2 beta)
- CD81 (CD81 molecule)
- BTN3A1 (butyrophilin subfamily 3 member A1)
- CD1B (CD1b molecule)
- EHD2 (EH domain containing 2)
- CAPN10 (calpain 10)
- MBNL2 (muscleblind like splicing regulator 2)
- CIB2 (calcium and integrin binding family member 2)
- PKP3 (plakophilin 3)
- WASF3 (WASP family member 3)
- DNAJC6 (DnaJ heat shock protein family (Hsp40) member C6)
- GPER1 (G protein-coupled estrogen receptor 1)
- ADGRG1 (adhesion G protein-coupled receptor G1)
- ACO2 (aconitase 2)
- FAM163A (family with sequence similarity 163 member A)
- TRIM13 (tripartite motif containing 13)
- RETREG2 (reticulophagy regulator family member 2)
- OXA1L (OXA1L mitochondrial inner membrane insertase)
- IGHM (immunoglobulin heavy constant mu)
- DTL (denticleless E3 ubiquitin protein ligase adapter)
- ICAM3 (intercellular adhesion molecule 3)
- GFPT1 (glutamine--fructose-6-phosphate transaminase 1)
- CCND2 (cyclin D2)
- SNHG20 (small nucleolar RNA host gene 20)
- ATP6V0E1 (ATPase H+ transporting V0 subunit e1)
- APOA1 (apolipoprotein A1)
- ASGR2 (asialoglycoprotein receptor 2)
- CLEC4A (C-type lectin domain family 4 member A)
- CYP1A2 (cytochrome P450 family 1 subfamily A member 2)
- FBRS (fibrosin)
- ETV2 (ETS variant transcription factor 2)
- EP300 (EP300 lysine acetyltransferase)

Down-regulated or lower (168):
ATP5F1C, AUH, ATP2C1, GMPPA, AGFG1, FOLR1, CPOX, NIPSNAP1, RBM6, AQP1, PRPF18, JADE2, BBIP1, ADAM23, PRR16, ACSBG1, GABRE, FAM153A, CD163, CEP290, EIF2B3, FUBP3, CNTRL, GABRR2, LINC00652,
GAD1, CA4, SH3BP5, FAM149B1, CCL5, MAPKAPK5-AS1, TOMM70, CYLD, COL4A6, CSNK2B, FGF5, ALX3, CROCC, LPGAT1, FBXO21, ARHGAP35, EED, CCPG1, CHI3L2, VCAN, CPNE6, AGFG2, AKR1B1, MRPL19, ABCA6,
FTCD, DDX6, EIF6, AIP, URI1, ACTG1, COBLL1, DHRS9, CREB1, GDI2, DOC2B, ABHD2, GZMM, FKBP1A, ATP2A3, GRM2, CHMP6, STAT1, ATP2B1, ANKEF1, ARHGEF4, FOXO1, TCERG1, NUP133, PPP1CA,
CHMP1B, RFX5, AURKA, FKBP4, CCN2, CDK17, HS3ST1, APOBR, TIMM9, GPR137, NPR2, GNA11, EPO, IL4R, BAGE, DPP6, FLNB, GALNT1, HDAC6, CSH1, NOS3, ADAM22, ASMT, DICER1, SMNDC1,
H3C12, DYNC1I1, CHD8, GRAMD4, BCLAF1, CDC40, HNF4G, BAHCC1, RIGI, ARF1, CARMIL1, EIF4EBP2, HSF1, CLPTM1, ANXA11, CACNA1I, CDC42EP2, CCR9, ATRX, GABRQ, NALF1, GTF3C2, AIF1, EXTL3, AMACR,
GART, LINC01565, HNRNPAB, EXOSC4, CTTN, DDIT4, CA5B, BHLHE40, DDX31, GBP1, TBX19, EDA, RAB11FIP2, HAUS5, APOC2, SINHCAF, MSH6, ABCA5, CSRP2, DRC4, JPT2, FRMD4B, SESN1, TNIP1, BMP7,
SPIDR, PHKG2, DKK3, HSP90AB1, FBXO9, HGFAC, BPI, ABCF1, APOC1, ATP11A, CERS6, ALG12, ATP2B3, CNPY2, FASLG, HLA-DRA, EIF4E2, GTSE1

Set: CPC018 HT29 6H-mek1/2 inhibitor-10.0
